SP1 KD HUMAN GSE37935 CREEDSID GENE 2219 UP
Homo sapiens, ChEA3 benchmark signatures

Content: genes that go up after a single transcription factor is knocked out, knocked down or overexpressed (GEO study)

Genes (276):
ABHD14B, ACTB, ACTG1, ADIPOR1, ADM, AGPAT1, AIDA, AK3, ALG9, AMZ2, ANTXR1, ANXA3, ANXA5, ARF4, ARPC2, ATG101, ATP6AP1, ATP6V1E1, ATP6V1F, ATRAID, B2M, BASP1, BCAP31, BEX3, BLOC1S2,
BLVRB, BNIP3L, BZW1, CCN1, CCN5, CCNI, CD164, CD55, CD63, CD99, CDKN1A, CGA, CHCHD2, CITED2, COX5B, COX7A2, COX7B, COXFA4, CPS1, CREM, CSRP1, CT45A1, CT45A3, CT83, CTH,
CTNNB1, CUTA, CXCR4, CYSTM1, DAD1, DAP, DCAF6, DDX17, DDX3X, DDX5, DEGS1, DKK1, DNER, DYNLT3, EBNA1BP2, EDF1, EEF2, EIF1B, EIF2S3, EIF3G, ERH, F8A1, FAM50A, FLNA, FOLR1,
FOSL1, FTH1, FTH1P5, FTL, FUNDC2, GABARAP, GAGE8, GARS1, GBA1LP, GDI1, GGH, GNG11, GPRC5A, GPX1, GSTO1, GTF3C6, H2AC19, H2BC12, H2BC12L, H2BC5, H3P6, HCCS, HDAC1, HEXB, HLA-A,
HSPA1A, HSPA5, HSPA8, HYAL1, IARS1, IL20RB, IRAK1, ISG20, ITGB1, JOSD1, JUP, KCTD20, KDELR2, KIAA1191, KLHL13, KRT17, KYNU, L1CAM, LAMA1, LAMP2, LGALS1, LGALS3BP, LINC00467, LONP1, LYRM1,
MAFF, MAGEA1, MAGEA12, MAGEA3, MAGEA6, MAP1LC3B, MAT2A, MCM2, MCTS1, MEA1, MFF, MFSD1, MIR4435-2HG, MISP, MMGT1, MMP12, MORC4, MORF4, MORF4L1, MORF4L2, MOSPD1, MRFAP1, MRPL33, MRPL40, MT-ATP6,
MT-CO1, MT-CO2, MT-ND2, MT-ND3, MT-ND4, MTPN, MYL6, NAA10, NARF, NDRG1, NDUFA1, NDUFA11, NDUFA13, NDUFA8, NDUFB11, NDUFV1, NEK7, NELFE, NETO2, NEU1, OLR1, ORMDL2, P4HB, PAGE1, PARK7,
PCNA, PCOLCE2, PCSK1, PCYOX1L, PDK4, PDZD11, PET100, PFN1, PGK1, PGRMC1, PKM, PLAC8, POLR2L, POMP, PON2, PPIB, PPP3CB, PRDX4, PRDX5, PRPS1, PSAP, PSMB4, PSMD10, RAB13, RAB4A,
RAB9A, RABAC1, RAP2C, RBKS, RCN2, RPL22L1, RPL26L1, RPL35, RPL36, RPL36A, RPL39, RPL39L, RPL6, RPN1, RPN2, RTL8A, RTL8C, S100A11, S100P, SAT1, SDC4, SEC16A, SEC61A1, SELENOM, SERPINE2,
SET, SETP4, SKA2, SLC10A3, SLC16A6, SLC20A1, SLC25A32, SLC25A5, SLC38A2, SLC39A6, SLC9A6, SNHG16, SNRNP27, SRA1, SRGN, SRP14, SSR2, SSR4, SUMF2, TAF7, TAX1BP3, TCEAL4, TCEAL9, TFRC, TIMP1,
TIMP2, TM4SF1, TMBIM6, TMEM205, TMEM45A, TMSB10, TRAPPC1, TRAPPC5, TTC19, TUBA1A, TUBB2A, TUBB4B, TXNDC5, UBC, UBE2A, UHRF1, UPP1, VAMP7, VBP1, VKORC1, WBP2, WDR54, WFDC1, YWHAZ, ZCRB1,
ZNHIT1
